Organism: Homo sapiens
Source: Harmonizome dataset CMAP Signatures of Differentially Expressed Genes for Small Molecules
Set type: small molecule perturbation
Association: gene-small molecule associations by differential expression of gene following small molecule perturbation
Measurement: gene expression by microarray

Increased expression (100):
- ADAM20 (ADAM metallopeptidase domain 20)
- ADAMDEC1 (ADAM like decysin 1)
- ADCK2 (aarF domain containing kinase 2)
- ADRA1D (adrenoceptor alpha 1D)
- APOBEC3G (apolipoprotein B mRNA editing enzyme catalytic subunit 3G)
- ARR3 (arrestin 3)
- ATF7IP (activating transcription factor 7 interacting protein)
- ATP4B (ATPase H+/K+ transporting subunit beta)
- BCAN (brevican)
- C1orf54 (chromosome 1 open reading frame 54)
- C8B (complement C8 beta chain)
- CACFD1 (calcium channel flower domain containing 1)
- CEMP1 (cementum protein 1)
- COLEC12 (collectin subfamily member 12)
- CPNE7 (copine 7)
- DKK3 (dickkopf Wnt signaling pathway inhibitor 3)
- DOK1 (docking protein 1)
- DOK2 (docking protein 2)
- DSCR4 (Down syndrome critical region 4)
- DVL2 (dishevelled segment polarity protein 2)
- EDN1 (endothelin 1)
- EIF5A2 (eukaryotic translation initiation factor 5A2)
- ELMO3 (engulfment and cell motility 3)
- FAIM2 (Fas apoptotic inhibitory molecule 2)
- FOLR1 (folate receptor alpha)
- FRMD1 (FERM domain containing 1)
- FRMPD4 (FERM and PDZ domain containing 4)
- GIPC2 (GIPC PDZ domain containing family member 2)
- GP5 (glycoprotein V platelet)
- GPR50 (G protein-coupled receptor 50)
- GRM1 (glutamate metabotropic receptor 1)
- GRM7 (glutamate metabotropic receptor 7)
- HDAC11 (histone deacetylase 11)
- HLA-DOB (major histocompatibility complex, class II, DO beta)
- HMOX1 (heme oxygenase 1)
- IL36A (interleukin 36 alpha)
- ITGA2B (integrin subunit alpha 2b)
- KCNAB1 (potassium voltage-gated channel subfamily A regulatory beta subunit 1)
- KIF1C (kinesin family member 1C)
- KIR3DS1 (killer cell immunoglobulin like receptor, three Ig domains and short cytoplasmic tail 1)
- KITLG (KIT ligand)
- KLHL20 (kelch like family member 20)
- LAIR2 (leukocyte associated immunoglobulin like receptor 2)
- LILRA2 (leukocyte immunoglobulin like receptor A2)
- LOC202181
- LRRC37BP1 (leucine rich repeat containing 37B pseudogene 1)
- LRRFIP1 (LRR binding FLII interacting protein 1)
- LRRN3 (leucine rich repeat neuronal 3)
- MAPK14 (mitogen-activated protein kinase 14)
- MAPT (microtubule associated protein tau)
- MC1R (melanocortin 1 receptor)
- MED25 (mediator complex subunit 25)
- MELTF (melanotransferrin)
- MFAP3 (microfibril associated protein 3)
- MMP24 (matrix metallopeptidase 24)
- MOCS1 (molybdenum cofactor synthesis 1)
- MORN1 (MORN repeat containing 1)
- MRPS18C (mitochondrial ribosomal protein S18C)
- MSC (musculin)
- MTRF1L (mitochondrial translation release factor 1 like)
- MYH6 (myosin heavy chain 6)
- MYL4 (myosin light chain 4)
- NCOR2 (nuclear receptor corepressor 2)
- NFKBIL1 (NFKB inhibitor like 1)
- NPC1 (NPC intracellular cholesterol transporter 1)
- OGDHL (oxoglutarate dehydrogenase L)
- ORC5 (origin recognition complex subunit 5)
- PCDH12 (protocadherin 12)
- PCSK6 (proprotein convertase subtilisin/kexin type 6)
- PDE10A (phosphodiesterase 10A)
- PDE3B (phosphodiesterase 3B)
- PDGFB (platelet derived growth factor subunit B)
- PIK3IP1 (phosphoinositide-3-kinase interacting protein 1)
- PLSCR2 (phospholipid scramblase 2)
- PRELID3A (PRELI domain containing 3A)
- PROM1 (prominin 1)
- PTGER4 (prostaglandin E receptor 4)
- RAB3IL1 (RAB3A interacting protein like 1)
- RAD51B (RAD51 paralog B)
- RASA3 (RAS p21 protein activator 3)
- RBM12B (RNA binding motif protein 12B)
- REPS1 (RALBP1 associated Eps domain containing 1)
- RPL35A (ribosomal protein L35a)
- RTCA (RNA 3'-terminal phosphate cyclase)
- RUNX1T1 (RUNX1 partner transcriptional co-repressor 1)
- SERPINB9 (serpin family B member 9)
- SH3BP2 (SH3 domain binding protein 2)
- SIX3 (SIX homeobox 3)
- SLC19A3 (solute carrier family 19 member 3)
- SLC34A2 (solute carrier family 34 member 2)
- SOSTDC1 (sclerostin domain containing 1)
- TADA2A (transcriptional adaptor 2A)
- TLE1 (TLE family member 1, transcriptional corepressor)
- WT1-AS (WT1 antisense RNA)
- XYLB (xylulokinase)
- ZC2HC1C (zinc finger C2HC-type containing 1C)
- ZER1 (zyg-11 related cell cycle regulator)
- ZNF549 (zinc finger protein 549)
- ZNF695 (zinc finger protein 695)
- ZSCAN31 (zinc finger and SCAN domain containing 31)

Decreased expression (98):
NTSR1, ZNF701, HOXC10, PACS1, TUBA3C, CHKB, ZBTB6, CSRNP3, ERCC2, ZNF654, GPR3, SELL, TSC22D4, LOC100287590, AGMAT, MAST3, SH2D2A, CDK6, HOXA7, GLS2, PTPRE, ABHD8, TMEM209, ASTE1, IFT54,
ZFHX3, ABCB8, PDE8B, PARD6A, PRSS22, ARHGAP45, TAB1, CYP26B1, EGR2, NINL, MYO1F, RPL23AP32, KCTD15, LRRK1, RANBP17, SLC14A1, DTX2, SLC39A1, ZNF358, PRICKLE3, GPR19, TFRC, SLC4A8, AK5, IRF1,
HIRA, IL2, TPCN1, CHMP6, HDAC5, CFAP45, ITK, ZNF606, TOM1, BET1L, ARHGEF10L, HSPA1L, BEND5, MICAL3, TAGLN, RGP1, PCDH17, AGO4, THRB, H4C4, ZNF10, ARHGEF28, ARHGEF16, UAP1L1, OR1G1,
SLITRK5, PTPRH, FLVCR2, BAHCC1, ZFP30, TMEM121, UNC119, HOXC11, JHY, ASH1L, CREB5, BDH1, H2BC11, KRT8P12, CHEK2, ENTPD5, MVD, GPATCH3, H3C8, MANBA, SPRYD7, KIAA1549L, SLC46A3

Gene set: hydroquinine-5789
